Organism: Homo sapiens
Source: Harmonizome dataset CM4AI KOLF21J CRISPRi Gene Perturbation Atlas
Set type: gene perturbation
Association: gene-gene perturbation associations by differential expression of gene A following perturbation of gene B
Measurement: gene expression by RNA-seq

Increased expression (252):
TNFRSF6B, GYPB, SHCBP1L, KCNMB1, ARSF, SLC5A12, PTGFR, TRPV6, ABCG5, MGARP, GLRA3, CRX, DIRAS2, ADH1A, CELA3B, HES7, HES3, C8orf48, ADTRP, SLC25A41, UCP3, KCNJ9, FETUB, GFAP, LRG1,
WDR90, DNAJB11, DLX4, HIC1, GPAT2, CFAP53, NWD2, CLCF1, EMCN, SGCG, FAM161B, WAS, PODN, DHRS9, SERTM1, CHRNB3, SHE, SHD, LONRF2, TMEM121, NAA11, NCCRP1, TAS2R13, BMP5, ASGR2,
SP5, ETV2, MEIG1, HCRTR1, LOC107986837, TRPC7, SPI1, SPRR2G, FMO1, TBC1D3L, TMPRSS3, ACSL6, BDKRB2, OR51M1, CSAG3, CSF1, PNLIPRP1, OPRM1, LINC02560, PRRT1B, C1orf202, NFILZ, DISP3, ATP5MGL, CPLANE2,
VEGFD, PCDHGA9, UNC93A, ROPN1B, IL16, ZAR1L, SHC4, FAM153A, USH1G, SLC22A14, P2RY6, TMPRSS11E, FOLR1, SLFN11, ENPP6, CD7, GRHL3, NPAP1, LOC390937, CAPN14, GSC, GJD2, GJD4, C6orf118, SH3TC2,
BHLHA9, OR2J1, MAG, NAGPA, PCDHB10, REG4, PLIN1, GALE, ZMYND12, THTPA, DCLK3, HPD, NIPAL4, LYPD5, CD27, LHX3, LHX5, CPA4, POF1B, CST7, KPNA7, DES, LGALS14, DACT3, KCNN4,
GNA15, TRIM7, EDN1, MYH7B, CREG2, CLEC4C, LRRK2, C20orf144, TPPP3, ANKRD55, SST, RBM24, ILDR2, EDN3, ABCB1, TEKT5, GFRAL, CLEC4D, MAB21L3, FGR, TMSB4X, ADGRD1, LMOD2, OR2F1, TMEM31,
OR14J1, CEL, SERPINB7, DMRTC1, SMPD3, SERPINC1, RIIAD1, SHISA3, MMP19, MMEL1, ADAM22, SLC51B, GRAP2, SEL1L2, FRMPD1, IL10RA, RPS6KL1, ACAN, MAGEC3, LRRC31, NEUROD1, PSTPIP1, ARL15, IL26, GSDMA,
LPA, PHACTR3, GCSAML, IFI16, NUTM2B, ZC3H11B, MYO9A, PACRG, CALHM2, GPR146, TCF19, ZNF140, UNC5B, ADGRF3, TDRD12, PDZD7, CSMD3, CD38, DPYD, CIBAR1, ADAMTS4, KANSL1L, CDH8, RAD54L2, COXFA4,
TRAK1, NAA10, SWT1, LRFN4, NOP9, LRRC20, SMIM12, UBE2G2, MGST1, EFS, SIRT5, GPR37, PITPNM3, HAUS2, UBE2D1, ASPHD2, TMEM223, PALB2, PSMC3, SLC35D2, RRM1, VSIG10, RPL15, DNAJC21, RPS20,
FICD, THAP2, IRF2BP2, DNAJA3, MORC3, TRPM6, RPL36A, PANK2, WDR70, RPL24, LDLR, TP53I13, UNK, ZNF22, ARK2N, ZNF675, UBTD2, UBE2F, STK26, FAM47E, CARMIL1, IPO8, VTI1A, ATAD3B, FGF20,
POLE2, MTPN

Decreased expression (142):
GCC1, RNF25, DYSF, EBF1, TTC23L, CMIP, LPIN3, ZNF782, C1orf159, RBL2, GEM, RAB3IL1, WDFY2, CRYGS, ARRDC4, CCDC60, DEGS2, EIF3J, ZNF829, OR2H2, ADM5, TNFRSF1B, POU3F4, CSRNP1, CFAP92,
MOSMO, SOS2, BCL3, HS6ST1, ABCB5, MROH8, NFKBIZ, DYRK4, FAT3, TGFA, DSG2, PLA2G4C, RASA4, PTPRQ, TMPRSS11D, KCTD19, PTPRB, ACHE, ADHFE1, F2, SYT15B, CD164L2, TMC3, CXCL1, PMFBP1,
IFI35, NPIPA6, PEAR1, CALY, QRFP, SLC4A3, SPATA9, JAKMIP1, KLF4, HJV, NPFFR1, MINAR2, PCDH19, S100Z, IGSF22, SMIM47, TSGA10IP, SEMA3B, POU3F2, ZNF571, LOC122526780, PLA2G4B, RASL11A, PTPN1, PDE11A,
MBTD1, HYKK, ASB16, HOGA1, DNAH7, GTF2IRD2, CAMK2N2, ZNF710, PRH1, ANAPC15, PCNX4, YAF2, GPRC5C, ACKR4, AHSP, SGCZ, TNNC1, CPXM1, PSKH1, NT5M, PLCB3, PTPRO, ZNF304, RNF150, SSBP3,
TMEM181, FAAH, ABI3BP, PGRMC2, MYCL, LRIG1, TOX3, MKS1, ZNF581, PKN3, MAP7D2, HTR3A, PPIL1, SMIM1, TASP1, CCDC14, SDF4, ASL, OMD, MCU, ATRNL1, IQSEC2, GAB1, HERPUD1, CDR2,
SMARCAL1, FBXO48, TCF20, NPEPPS, ZNF563, CDKN2D, MCEE, ZNF592, EPB41L4A, UNKL, ADGRB2, MSANTD3, CDK8, LRGUK, ZNF808, GABBR1, B3GNT5

Set: LTBR
lymphotoxin beta receptor (TNFR superfamily, member 3). This gene encodes a member of the tumor necrosis factor receptor superfamily. The major ligands of this receptor include lymphotoxin alpha/beta and tumor necrosis factor ligand superfamily member 14. The encoded protein plays a role in signalling during the development of lymphoid and other organs, lipid metabolism, immune response, and programmed cell death. Activity of this receptor has also been linked to carcinogenesis. Alternatively spliced transcript variants encoding multiple isoforms have been observed. [provided by RefSeq, Aug 2012] (NCBI Entrez Gene Database, 4055)
